Srf NULL MUTATION mouse GSE3181 sample 851
Mus musculus, Enrichr library Gene Perturbations from GEO

Study: GSE3181
Set type: genes differentially expressed after knockdown, knockout, mutation or overexpression of the named gene
Resource: http://www.ncbi.nlm.nih.gov/geo/

Up-regulated or higher (343):
1200007C13Rik, 1700003E16Rik, 1700010B09Rik, 1700093C20Rik, 1810064F22Rik, 2810038L03Rik, 2900035I09Rik, 4833438C02Rik, 4921507H08Rik, 4930461C15Rik, 4930543N07Rik, 4930597G03Rik, 4933417C20Rik, 4933433G15Rik, 5730596P11Rik, 5930433N17Rik, 8030431A06RIK, 8430428J23Rik, Abhd4, Acadm, Aco2, Acvr2b, Adprhl1, Agbl4, Akr1a1,
Alcam, Apoe, Arhgap36, Arhgdia, Arpc3, Asb11, Atp5f1b, Atp5mc1, Atp5mc3, Atp5mf, Atp5mj, Atp5po, Atp6v0e, AU022238, Azin1, B230205O20RIK, B2m, BC051019, BC094435, Bex3, Bhlhb9, Bmp4, C030044O21Rik, Calr, Ccnd1,
Ccng1, Cd226, Cd24a, Cd81, Cdc34, Cdh2, Cdkn1a, Cdkn1c, Cfl1, Chchd10, Chchd2, Cimip2a, Cited2, Ckmt2, Coq8a, Cox14, Cox19, Cox4i1, Cox6a1, Cox6b1, Cox7a2, Cox8a, Cox8b, Coxfa4, Crip2,
Ctla2a, Ctsa, Ctsd, D12Ertd216e, Dag1, Dapl1, Dbi, Dcn, Ddb1, Dhrs7c, Dmxl2, Dpt, Dpysl3, Dsp, E2f8, E430024C06RIK, Ech1, Edf1, Eef1a1, Eif5a, Ephx1, Ephx2, Eprs1, Esx1, Etfb,
F8a, Fabp3, Fau, Fbxw23, Fen1, Fgfbp1, Fhod3, Fth1, Ftl1, Gabarap, Garin1b, Gga2, Gja1, Glrx5, Gm10221, Gm12481, Gm13430, Gm14057, Gm15472, Gm20559, Gm4076, Gm6402, Gm8203, Gm8225, Gnai2,
Gnasas1, Gnb2, Gng5, Gpam, Gpr160, Gpx1, Gpx3, Gpx4, Grina, Grn, Grpel1, Gsk3a, Gstm2, H1f2, H1f9, H2ac23, H2az1, H2bc13, H2bc22, H2bc4, H3f5, Hadh, Hif1a, Higd2a, Hnrnpul1,
Hsd17b1, Hsp90aa1, Hsp90ab1, Icam5, Idh2, Idnk, Ier3, Ifi27, Ifitm2, Ifitm3, Ifngr2, Insig1, Iscu, Itm2b, Itm2c, Jpt1, Kcnj11, Kifc2, Lamp1, Laptm4a, Laptm4b, Lclat1, Ldhb, Lgals1, Lmtk3,
LOC100044627, LOC100503721, LOC100505088, Lonp1, Lpl, Lrrc2, Lsm3, Ly6d, Lypd4, Map1lc3a, Mapk11, Mdh1, Mfge8, Mgst3, Micos10, Mmp2, Mospd4, Mpc1, Mrpl12, Mt1, Mt3, Psap, Mybpc3, Myl1, Naa38,
Ndst3, Ndufa1, Ndufa3, Ndufa6, Ndufa7, Ndufs7, Nedd8, Hrg, Ntn4, Oaz1, Oaz1-ps, Osbp, Pabpn1, Pcbp1, Pcdhga10, Pcolce, Pcp4, Pebp1, Perp, Pgam1, Ggt1, Pkp1, Plekhg2, Plin2, Plin3,
Pln, Polrmt, Pou2f2, Ppia, Ppib, Ppp1ca, Ppp1r14c, Ppp1r1a, Prdx1, Prdx5, Prdx6, Prickle1, Prkaca, Prkar1a, Prpf19, Psmd8, Psme1, Ptgds, Ptma, Ptn, Rab5c, Ralgps1, Reep5, Rgs3, Rhob,
Ribc2, Rnaset2b, Rpl10a, Rpl13a, Rpl18a, Rpl19, Rpl28, Rpl32, Rpl7a, Rplp0, Rplp1, Rplp2, Rps11, Rps12, Rps16-ps2, Rps18-ps6, Rps2, Rps27l, Rps5, Rps6-ps4, Rsl24d1, S100a1, S100a11, S100a4, Samt3,
Satb2, Cd36, Sel1l3, Selenop, Sem1, Sema3f, Serinc3, Serpinb1a, Serpinf2, Serpini2, Sfrp2, Sgca, Slc12a8, Slc25a5, Slc2a2, Slc35f5, Slc6a6, Smcp, Snhg10, Sparc, Spmip9, Sprn, Sprr1a, Sprr2a1, Sprr2a2,
Sptan1, Sptbn1, Sqstm1, Ss18l1, St6galnac2, Stk36, Stmn1, Stx16, Sulf2, Sumo2, Tagln3, Tax1bp3, Tceal9, Tcerg1l, Tcf7l2, Tdrd12, Tecr, Tecrl, Timm8b, Tle5, Tma7, Tmco1, Tmem234, Tmem50a, Tnni1,
Tnni3, Tomm6, Trap1, Tspan33, Ttc7b, Tubb2b, Ubb-ps, Ubc, Uba52, Ubxn1, Uqcr10, Uqcrb, Vim, Vpreb1b, Xcl1, Zfp575, Zmynd10, Zscan20

Down-regulated or lower (257):
Synpo2l, Gask1b, Actn1, Tuba1a, Pdlim7, Cstb, Smpx, Ddr1, Actn2, Rexo2, Myl3, Cnn2, Ldb3, Fhl1, Ckm, Rasl11b, Oat, Mrgpra4, Pde6a, Igfbp2, Gm2606, Eno1b, Ehd4, Hes1, Postn,
Efhd2, Myadm, Arhgef39, Mylk3, Nr4a1, Thbs1, Loxl2, Rtraf, Nppb, Gpi1, Tgm2, Camk2g, Col1a1, Ndufa2, Hmx1, Cyp3a44, Vegfa, G0s2, Timp1, Pea15a, Adam9, Bnip3, Rbpms2, Scg3, Serpinb6e,
Des, Hnrnpa0, Slmap, Csrp2, Csrp1, Actc1, Rhoq, Rpl14, Ilk, Romo1, Rbp3, Gm7334, Ero1a, Klc2, Picalm, Ndufc1, Lox, Hacd1, Casq2, Krt19, Ercc5, Sh3bgr, Cav3, Rpl35, Svil,
Tsr3, Egr1, Pdcl3, Cfl2, GM3601, Arl1, Fkbp1a, Ankrd1, Slc38a2, Krt18, Myh6, Inpp5a, Col6a2, Myom2, Fhl3, Hk2, Siglece, Casq1, Obscn, Rcan1, Gad1os, Ccn4, Actn4, Atp2a2, Cnn1,
Myl7, Amotl2, 2810449G22Rik, Col4a1, Nexn, Tpm4, Ndufa5, Jph2, Tpm2, Srl, Fbxo16, Gm8894, Rpl35a, Vps11, Acta1, Scd2, Mgat4d, Asah1, Bri3, Dusp1, Pgk1, Elof1, Prmt8, Pip4k2c, Tmem126a,
Zc3h3, Trpv6, Cyb5a, Bmf, BB086117, Mb, Pmpcb, Asb2, Hspb6, AW111846, Gadd45g, Myoz2, Col5a2, 3200001D21Rik, Tbc1d22bos, Mettl9, Slc2a1, Phlda1, Lce1h, Lims2, AY036118, Dlx6os2, Krtcap2, Ssr3, Fstl1,
Nrp1, Chrnb4, Ndufb1, P4ha1, Hmgcs1, LOC100048552, Pdzk1, Atp5me, Slc16a1, Rpl34, Tgfb1i1, Kctd9, Sftpd, Rpl37rt, Fhl2, Egln3, Fabp5, 3000002C10Rik, Nup37, Tagln, Dstn, Xirp1, Nppa, AI854517, Pkp2,
4933416O17Rik, Sec61g, Sh3bgrl, Tuba4a, 2200002D01Rik, Ndrg2, Rpl3, Ankrd23, Nr1d2, Fam162a, Myom1, Hcfc1r1, Flna, Cd200, Spcs3, Tgfb3, Adam28, Zc3h6, Tcap, Mcam, 5830485P09Rik, Itgb1bp2, Lmod2, Tpm1, Map2k1,
Serpinh1, Vmn1r41, Bhlhe40, Vamp3, Acsf3, Hbegf, Bag2, Myl6, Snx17, Mrpl23, Myl4, Fh1, Krtap5-1, Neat1, Egln1, Srf, Ppme1, Fez2, Popdc2, Shb, Ndrg4, Myh7, Tpi1, Acta2, Serpine1,
Nr0b1, Pdlim5, C76411, Cd248, Popdc1, Plod2, Ccn2, 2700005E23Rik, Dnali1, Tnnc1, Tjp1, Myl2, Actg2, Lrp3, Zfp940, Snhg6, Arl3, Ccl24, Slc16a3, 2310022B05Rik, Smarcd3, Rnf217, Ndufv2, C030009O12Rik, Myl9,
Msn, Scn5a, Ccn1, Ndufb6, Or55b4, D7Ertd661e, Csrp3
